OTX2 KO MOUSE GSE27630 CREEDSID GENE 78 UP
Mus musculus (genes given as human orthologs), ChEA3 benchmark signatures

Content: genes that go up after a single transcription factor is knocked out, knocked down or overexpressed (GEO study)

Genes (197):
ABCA9, ACTA1, ACTC1, ADAMTS15, ADAMTS3, ADCY2, ADCY8, ADGRE1, ADM, AGTR2, AKAP12, ALCAM, ALDH1A1, ALDH1A2, AMPD3, ANGPTL2, ANO1, ANXA3, APOD, ARHGAP20, ARSI, ATP13A5, ATP1A2, C1QA, C1QTNF3,
CALB2, CBLN2, CCN3, CD248, CDH1, CFH, CHDH, CHST8, CLDN11, CLDN4, CLDN8, CLMP, CNMD, CNTN3, COL1A1, COL22A1, COL6A1, COL6A2, COLEC12, CP, CRABP1, CRABP2, CRISPLD1, CRYM, CTHRC1,
CXCL14, CYP26B1, DAB2, DCN, DKK2, DMRTA1, DNM3OS, EFNB1, EPHA6, EYA2, F13A1, FAM181B, FAM20A, FBLN7, FBN2, FJX1, FMOD, FN1, FOXC1, FOXC2, FXYD3, GABRB1, GABRP, GAD1, GAS2,
GBP2, GBP6, GCNT1, GDPD2, GJA1, GJB2, GJB6, GPR34, GPR50, GPR68, GRIA1, GRIA3, GXYLT2, H2BC27P, HAPLN1, HHEX, HOPX, HOXC8, IFITM1, ISLR, ITGBL1, ITIH5, IYD, KCNK2, KRT14,
KRT15, KRT5, KRT7, LAMA1, LOX, LPAR1, LRATD1, LRTM2, LY86, LYVE1, MCUB, MEGF10, MEGF6, MMP17, MOXD1, MPPED2, MPZL2, MRC1, MRGPRF, MYH3, MYH8, MYL1, MYL11, MYOG, NALCN,
NBL1, NKX6-1, NUPR1, OLFM4, OLFML3, OSR1, PAMR1, PCP4, PCSK1, PHLDA1, PIK3IP1, PIPOX, PLA2G7, PLPPR1, PPIC, PPP1R1A, PRICKLE2, PTH1R, RAB30, RANBP3L, RASSF10, RELN, RFLNA, RNASE4, RSPO1,
RTL5, S100A10, S100A11, S100B, SBSPON, SCARA3, SEMA3D, SEMA3E, SERPING1, SFRP2, SHOX2, SLC24A3, SLITRK1, SMCO3, SMOC2, SNCG, SNED1, SPOCK3, SPP1, ST8SIA2, STAB1, STBD1, SVEP1, SVIL, TAFA2,
TAGLN, TFPI2, TGFB2, TGFB3, TMEM132C, TMEM178A, TMEM200C, TMTC4, TNNC1, TNNC2, TNNI1, TNNT1, TWIST1, VNN1, VSTM2A, VTN, WIF1, WNT4, WNT6, WT1, XIST, ZDHHC14
